Organism: Mus musculus (genes given as human orthologs)
Source: Harmonizome dataset RummaGEO Gene Perturbation Signatures
Set type: gene perturbation
Association: gene-gene perturbation associations by differential expression of genes across RNA-seq samples from NCBI GEO
Measurement: gene expression by RNA-seq

Increased expression (306):
AASS, ACKR2, ACKR3, ADGRD1, AJAP1, ALPL, ANKH, ANKS4B, ANO1, ANXA5, ARF4, ARL1, ART1, ARVCF, ATF3, ATP1B3, ATP2A2, BAIAP2L2, BAMBI, BHLHE40, BMP1, BMP3, BMPR1A, BPNT1, BZW1,
C11orf24, C18orf54, C1orf198, CA3, CADM1, CADPS2, CALM2, CALU, CAV1, CCDC194, CCDC80, CCN4, CD109, CD200, CDC42EP3, CDH15, CDO1, CDON, CFH, CGREF1, CHN1, CILP, CILP2, CKAP4, CKB,
CLEC11A, CLEC3A, CLU, COL11A1, COL22A1, COL24A1, COL5A1, COL5A2, COMP, COPG1, COPS7A, CORO1C, COXFA4L2, CPE, CPM, CPZ, CREB3L1, CREB5, CRISPLD2, CRYAB, CSTPP1, CTHRC1, CTNNA1, CTNNB1, CTSB,
CYB5R3, CYP11A1, CYP8B1, DAB2, DAPK2, DCBLD2, DCN, DIPK2A, DKK1, DKK3, DLX3, DMTF1, DOP1A, DPP3, DSTN, EBF1, EFEMP1, EGLN1, EIF4B, ELF3, ELL2, ENPP6, ENTPD3, EPB41L2, EPB41L4A,
FAM110D, FAM114A1, FAM20C, FAM78B, FAP, FARP2, FER, FHL1, FKBP10, FKBP14, FMOD, FOLR1, FRMD6, FYN, GAS1, GATA6, GGCX, GJA1, GNG14, GOLPH3, GORASP2, GPHRA, GPR155, GRB14, GRHL3,
GSN, GTF2E2, GUCY1A1, GXYLT2, H1-0, HAS1, HBEGF, HDAC10, HDLBP, HJV, HNRNPH1, HPGD, HSD17B4, HSPA2, HSPA5, HTRA1, HTRA4, IARS1, IFRD1, IFT20, IL25, INSC, ITGB5, JAM2, KAZALD1,
KCNE3, KCNQ1, KDELR2, KDELR3, KIAA0040, KIAA1549, KIAA1671, LAMP1, LIFR, LIN7C, LIPC, LMAN1, LOX, LPAR3, LPAR6, LUM, LYSMD4, MAGED1, ME2, MEDAG, MEF2C, MELTF, MEST, METRNL, MFAP3,
MMP13, MMP16, MMP2, MMRN2, MORF4L2, MRC2, MSN, MYO1B, NBL1, NCAM1, NEO1, NISCH, NMT1, NREP, OGT, OMD, ORMDL3, OSR2, OXCT1, P3H4, P4HA1, P4HA2, P4HA3, P4HB, PANX3,
PARD6G, PARP12, PCDHGB1, PCSK5, PCSK6, PDGFC, PDK4, PEX5L, PGM3, PHEX, PI15, PIAS2, PIK3IP1, PISD, PLOD2, PMPCB, POSTN, PPIC, PRELP, PRG4, PRSS35, PSD3, PTPN20, PTPRK, PTPRS,
PYGO2, RAB2A, RAB3IL1, RAPGEF4, RASL11A, RCAN1, REEP1, RGS3, RINT1, RNF185, RNF223, RPN1, RPRM, SAR1A, SATB2, SCARA3, SCN3A, SDC2, SDC3, SEC13, SEC23A, SEC24D, SEC31A, SEMA3B, SERP1,
SERTAD3, SGMS2, SHANK2, SHB, SHROOM2, SLC19A3, SLC1A4, SLC20A2, SLC22A14, SLC25A32, SLC30A6, SLC36A2, SLC38A2, SLC44A1, SLC8A3, SLIT2, SOCS2, SOD3, SPNS2, SRM, SSR3, STK17B, STT3A, STX7, SURF4,
SWAP70, SYTL2, TAF2, TBC1D9, TBX2, TENT5A, THBS1, THBS2, THBS4, TMED2, TMEM119, TMEM123, TMEM263, TMEM59, TNXB, TPM1, TRAM1, TRPC6, TSPAN3, TTC39B, TVP23B, UGDH, VDR, VIT, VLDLR,
VWA8, WIF1, WWP2, ZBTB35, ZBTB48, ZNF385B

Decreased expression (191):
ABCC9, ACADS, ACTR2, ADGRG1, ADIPOQ, ADISSP, ADSS1, AGFG2, AHCY, ALAS1, ALDH3A1, ALOX5AP, APOD, ARHGAP45, ARHGAP9, ARHGDIB, ARHGEF2, AVPR1A, B2M, B4GALNT1, C1orf162, CA1, CA2, CBLN1, CBX7,
CCN5, CCNF, CCR8, CD300C, CD300LF, CD3G, CD48, CD52, CD53, CD79A, CD79B, CDCA3, CDCA8, CEBPA, CENPA, CHI3L1, CHTF18, CIRBP, CKS2, CNMD, COL9A1, COL9A2, COL9A3, CORO1A, CST7,
CTDSP1, CXCL14, CYGB, DBP, DPY30, DUT, ELANE, ETHE1, FAM174B, FBLN1, FCN1, FERMT3, FNBP1L, FOXC1, FPR2, GATA1, GDPD2, GLIPR1, GLUL, GMFG, GNA15, GPR22, GPR50, GPX1, H1-10,
H2AZ1, HCAR2, HCLS1, HEBP1, HES1, HMGA1, HMGB2, HMGB3, HMGN2, HNRNPA1, HPRT1, ID4, IFNAR2, IGFBP3, IGFBP4, IGFBP7, IGLL1, IL34, INTS15, IRAG2, IRF8, KCNIP3, LAPTM5, LCN2, LCP1,
LGALS9, LIG1, LIMD2, LOXL1, LRRC8D, LY6D, LY6E, LY86, LYL1, MAP1B, MCM3, MCM5, MCM6, MFSD2B, MGP, MGST2, MKI67, MKRN1, MPHOSPH10, MPO, MTNR1B, MVB12B, MYB, NAPSA, NCF4,
NEURL3, NFE2, NIPSNAP1, NKG7, NR1D1, NRROS, NSMCE4A, NUSAP1, OPTC, PALM, PAPPA, PARVG, PDLIM1, PGBDF, PGLYRP1, PIGQ, PLA1A, PLAC8, PLAUR, PLD4, PRR36, PRSS57, PTPN18, PTPN6, RAB44,
RAC2, RASSF5, RGS6, RMND1, RNASEH2B, RPA3, RRM1, S100A8, S100A9, SCML1, SCTR, SELL, SFRP5, SLBP, SLC35C1, SLC68A1, SLC6A5, SNCA, SPI1, SRGN, STMN1, STOM, STXBP2, TAF9, TAGLN2,
TALDO1, TCF15, TKT, TM6SF1, TMSB4X, TREM1, TSC22D4, TYROBP, UBL7, UCP2, UNC5A, VAMP5, VPREB1, VPREB3, YBX3, ZFP36L2

Gene list: GSE127970_1_v_3_ebf1_mouse
car cells ebf1+/+ prx1+/cre âx80x93 wt replicate strain c57bl/6 bone marrow cd45 cd31 lin pdgfrî±+sca1 vs car cells âx80x93 ebf1fl/fl prx1+/cre ko replicate strain c57bl/6 bone marrow cd45 cd31 lin pdgfrî±+sca1 (RummaGEO, )
Study: GSE127970
Link: https://rummageo.com/term-search?q=GSE127970
